Gene list: Ebolavirus(EBOV)_5day_PBMCs_17725815_GSE8317
Species: Homo sapiens
Database: Harmonizome dataset GEO Signatures of Differentially Expressed Genes for Viral Infections
Study: GSE8317
Link: http://www.ncbi.nlm.nih.gov/geo/query/acc.cgi?acc=GSE8317
Set type: virus perturbation
Association: gene-virus associations by differential expression of gene following viral infection
Measurement: gene expression by microarray

Increased expression (762):
SLC39A8, SPOP, CYP3A7, CCRL2, ROPN1L, MX2, CYTL1, MYH7, ACRBP, OR5I1, RAB1A, PCK1, ATF6, MX1, GLRX, HEMK1, ZNF324, DNAJA2, TMX4, E2F3, WWOX, BAAT, EDN1, REN, EML2,
NAIP, RSBN1L, PDE7B, TSPAN4, SLC22A11, HPCA, TRMT6, CDCA8, JUNB, ITGAM, TSPAN2, CDC16, SST, TLR4, HAPSTR1, TIPE2, TMEM131L, CHRNA10, ATOX1, CCDC144BP, MSR1, TGOLN2, RP9, TAPBP, STT3A,
AP2A2, OIT3, FOXK1, VASP, ZCCHC10, ZNF280D, UBE3C, TREX1, PRAP1, ZFP37, MXD1, ETV4, MBD6, SARM1, STOX2, TLR1, DYSF, TP53INP2, GRAMD1A, SLC15A4, SLC25A25, ERMP1, KGD4, TMEM208, ARHGEF9,
GTPBP2, WSB1, CS, MRPL45, LAMTOR2, TPD52, PANX1, HSPBAP1, WDCP, LANCL1, RERGL, ARL8A, TRPC3, SIGLEC14, EBI3, ESRRA, XPO4, MAPKAP1, SCAMP2, PLXNC1, NR0B2, ACAA1, CORO1C, IFI16, TXNRD1,
USP18, MYBL2, IL13, SLFN13, PNRC1, MAST3, EGFLAM, PRCP, TOM1, FPR1, FAH, MSH3, PDIA3, DUSP6, PTPN12, TG, MAP1LC3A, LOC402125, KLF12, ARFGAP3, SAXO2, GOSR1, KCNK1, MEF2A, SIRPA,
FCGR1BP, CAPN10, SLC24A3, CCL7, CD93, CHD1, HOXA9, FCGR1A, DNTT, CYP2J2, PIAS3, HBP1, F8, ENAH, AMIGO1, BIN1, OAS3, CASD1, TNPO1, ARL16, RABEP1, FOLR2, GK, CLIC4, GUSB,
CCL13, GPC1, ZNF598, SFT2D2, MR1, CMTM6, PLEKHB2, MTF1, TNXB, HTRA1, PNLDC1, TNFAIP6, TCHP, MTMR6, C3AR1, COPE, RPF1, ICAM1, CCDC47, FAM90A1, CLCN4, PON3, AP3S1, FLOT1, AQP9,
RALB, EIF2AK2, WDR45, SUPT7L, HSPA1A, SRGAP2, CYP4F12, FNIP1, PA2G4, PTPRE, SUMO1, TRAPPC3, ZBTB5, SYNGR4, FUT4, GLYATL1, NR3C1, SLC22A13, SLC30A4, IL18, SPRY4, PIK3AP1, PGD, MKNK1, C1orf198,
TAF1B, RGS2, CCL2, PSIP1, RNASEH2C, GJB4, ARHGAP25, H2AC25, COPA, RRAGD, NLRP2, MDFIC, OAS1, USP25, RAB27A, TMEM151A, STK38, TMEM123, IL18RAP, RPH3AL, MGAT1, IRF9, TPD52L2, ADRB1, TLR6,
GTF2E2, CISH, EEIG1, NUP155, CCPG1, PPP3R1, NKX2-5, PCYT1B, ZNF610, B4GALT4, SLC3A2, DAPK2, SNX27, FNDC8, INSIG1, TRIM38, HAUS4, PRKCD, OSGIN2, CORO6, SAG, PATL1, CRLF3, MYO1F, VDR,
KIF5C, CCDC191, STAT2, CDK5R1, STOML1, CSF3R, MARCHF1, IRF2, SOX12, ATF2, F8A1, VPS37C, CAPN3, CASR, STRA13, UCHL5, LRRC28, MSX1, FAM78B, EHD3, FBXO36, ZFPM2, ANTXR1, FLVCR2, UVRAG,
ALPL, NR1H2, ETV6, SP110, DBNDD1, PISD, C9orf72, PI3, SRA1, AGGF1, CTNNA1, TRIM25, PRRC2B, TMEM131, STAP1, CD68, GSN, RAP1B, FOXL2, OPN1SW, C2orf69, CAPZA2, GNA15, PDHA1, KRT74,
ASAH1, LOC100130078, E2F6, RFX1, LAPTM4A, LOC100130051, SEMA4A, SCD, TCIRG1, OLR1, FRK, FDFT1, DUSP18, SNTB2, MMP23B, SNRPA1, CDC42SE1, TRIM56, WDR74, ANXA1, DAPK1, GNS, RNF111, EXOSC8, PRDX5,
CYP3A5, VNN3P, SOX13, GNAI2, ZNF254, PSTPIP2, GTF2F1, PDE4C, ZNF710, RAC2, LYN, LIMK2, RNF122, HDHD3, SLC39A4, MYLK, MACROH2A1, COL22A1, YARS2, RASSF4, S100A5, FAS, PRSS33, ADGRE5, ACTA1,
BRD10, UBE2Q1, UTRN, TNF, BCL2, SVIL, IRF2BP2, BORCS6, CCSAP, PRPS2, PRR11, ZDHHC5, CEACAM5, GNG7, PADI3, PVR, CCL4L1, BNIP2, ZNF207, SLA, YES1, HSH2D, LPP, FADS1, ABLIM1,
H3-3B, RRP8, THBD, ATXN3, AP2B1, ZNF729, PGGT1B, NKX3-1, BST1, FAM151B, RAB2A, VNN1, LYST, ZNF519, IL33R, SELE, BLZF1, NUP58, TTYH3, IL17RD, MT1X, PLOD2, RTKN, MRPS15, CHN2,
KCNJ14, ANAPC2, LGALS3BP, CENATAC, PFN2, NBEAL2, NCOA3, POLD3, BIRC3, PGM2, POMT1, PER1, LMOD1, PPP2R5A, GATM, MAFG, KCNK6, AGTRAP, XRN1, C1QA, NEFL, MOSPD2, PCYT1A, CLSPN, PRKAB1,
DPP7, TPD52L3, PYGL, CTTN, TLE1, FGF16, NAT1, HS2ST1, LILRA4, TINF2, LILRB3, ARID3A, RAB11A, TRIM7, IQGAP3, FUCA1, ATP6AP1, DIRAS2, TRPC4AP, APOL2, ABCA1, SPI1, CDA, USP6, LOC100288152,
CYB5R4, LRRK2, PLAUR, DHDH, PPTC7, ATXN1L, FLT1, ALOX5, OTOP2, TBC1D1, ANXA4, EPN1, OTUB1, IL1RAP, ARHGEF2, RHOA, ATP6V0A1, SCAND1, RPL22, COQ6, PLP2, CPA3, STOM, ATP6V1A, MAF,
ALDOA, IFI35, CRIP2, IL1R2, FLNC, ASPH, RALGDS, TM7SF3, DHX58, STX3, CTSD, LGI4, ACOX1, KCTD1, KIN, RHOB, HLX, SAV1, PVRIG, TRIB2, CCR5, MPP1, SMARCD3, PHC1, ROR2,
CDC73, MAB21L1, B3GNT5, GBP1, NFKBIE, PDCD11, RXYLT1, RHOG, FKBP5, GSG1, SH2D3C, LAT2, EDA2R, POLB, GFOD2, LTBR, GRIA2, SYT10, FUBP1, UPP1, TNFSF8, USP49, CHKA, RBP1, RNF14,
DIO1, EPAS1, ABI1, EZR, ARL5B, NFASC, CCL3, GSTCD, CHIT1, PPP2CA, SOS1, GNG12, LIMK1, WDR13, ZNF558, SATB1, EIF4G2, EHD1, LY96, PSMD13, DDX6, SERPINB1, UBE4B, JPT1, TOR1AIP1,
NECTIN3, PCGF5, DAGLB, TNFRSF9, DDR2, TGFBR2, ACTR1A, ARSB, GPI, CD44, HOXD4, TANK, EPHB2, IL10RB, BTK, YKT6, ACADVL, ZNHIT3, CYC1, IL1RN, CHLSN, CD83, VPS13C, HMCN2, CHCHD2,
ITPK1, CCNF, SCFD1, PRND, MMP25, ZC3H12C, ACOT11, GGA1, EPHA5, AVEN, NUDT21, MTA1, XIST, MZF1, THEM4, RND2, MPHOSPH10, AKAP11, UTP14C, DCP1A, LRRFIP1, EML4, RGS3, NDUFS4, ANKH,
IFIT1, SMARCC1, ATP9A, FAM111A, SPAG1, MTHFR, CSF2RB, POR, GPSM3, ITFG2, ASPM, PPP3CC, CD53, CAPN2, PTPN4, NFE2, MMP1, ATP6V0C, UNK, GRK3, MAP2K1, ZMYM5, OLIG1, SIT1, HLA-DQB1,
PPP1R1A, RPL32, TCF4, BLNK, PRDM15, NPAS3, TTC17, EBF1, ZFAND2B, GPD1L, TMED5, RPS13, CTBP2, FAM81A, GGA2, PSMD6, RASGRP1, CHD9, MUM1, ZBTB4, RBM47, NFATC2, SF3A1, KRT14, TMEM106A,
GCC1, HLA-DMB, MDM2, CEPT1, THOC2, RORA, KCNB1, CALM2, GCLC, ANAPC1, CCDC88C, EIF2B4, PLD3, ADA, ME2, WEE1, ARMCX3, PTRH1, RPL10, ATP2A2, TACC2, PEX1, ADGRF4, DMBT1, CSTA,
ANKRD52, TUBB6, ADAM28, MRPS12, DAZAP2, WFDC5, TIMELESS, H2AC16, CISD2, BACH1, TRPM1, TXNDC17, ARHGEF1, CHEK2, CAMSAP1, TRIM37, EPS15, TXNDC9, BRAF, NUP205, SLAMF7, CD28, NPC1, CAV1, RPL37,
SCN1B, SNAPC4, ALDOC, LAT, NDUFV3, RPSA, SYN2, S100A8, CNTROB, RPL12, CHGB, METTL1, TOX, MYL7, ZNF585A, ABCA3, MCC, BDKRB1, PTTG1, BLTP2, DOP1A, FAABTP, PAFAH1B3, CREB3L2, LY6K,
JPT2, KLHL8, RPS23, POLR3F, RPS5, RPS16, FOSB, NFYA, PTPRG, VCX3A, HCP5, NCOR1, SEPTIN6, CRKL, TBC1D8B, PGM5, AQP5, RBM14, RALGPS1, PLK4, POLR1F, PKN2, IDH3G, RPL19, PCYOX1,
DOCK11, ARL2, FCRL1, PNN, MRE11, GGN, DDX28, PPP1CB, LOC152286, UBR5, DDHD2, SLC10A1

Decreased expression (418):
MS4A7 ATP5F1D UTP11 TXN2 SARDH TRERF1 EAPP PFKFB4 HLA-DRB1 LOC221814 PHKA2 FAM120A RFC3 DIPK1B CD27 ILF3 OGDH NAPSB CD6 FAM234A ITGB1 EIF5A2 CDKN1C IRF3 TTC7A
TTLL8 BMF POLR3E PHYH ATRNL1 PNOC OR8H1 CALR3 LETM1 DCTN3 PCMTD2 TTC12 NHLH1 NCLN FRMD3 OR2L13 CD52 HLA-DRB4 RBMX2 HTT MYH6 ADGRG5 TBC1D9 NLRC3 SLC7A10
GTF2IRD2 SBDS ATL1 CBX3 ZNF99 HDAC3 LDLRAD1 IAH1 SLC23A1 ELOVL2 AMY1A CLHC1 ANXA2P2 RADIL NEURL2 TMEM52 BMP3 CPSF6 MCUB GLE1 TMX2 DLL1 XRCC2 LY86 CLSTN1
EP400 GSPT2 CLEC5A BCORL1 FBXL4 DEFB126 DSTYK ASB1 RPS6 C17orf58 LENG8 DTX1 SCRN2 CTSO SGPL1 SINHCAF DYRK2 RPL13A HLA-DMA HNRNPA2B1 CRYBG3 ATIC ATAT1 CHCHD4 FYRD1
GLIPR1L2 CTDSPL2 LRRC42 ANAPC16 TPT1 IL24 ZC3H3 DGKQ CTCF JOSD1 PJA1 POLRMT SUPT16H CFHR1 POLR1D HEBP1 ATP6V1D GASK1B CD1C HLA-DQA1 C2orf72 PRR13 NUP210 FCHSD1 SLC15A3
ZFP64 CD8A TAS2R14 CDK5RAP1 TNFSF15 CAMK2D COL27A1 DNAAF4 LCE1E ITGB7 NCAPD3 SGPP1 SNAP25 AAAS HCAR3 DISP1 NUP54 UPRT SLC13A2 TPRN KIF26B SEPTIN11 IL27RA TPO PDE4D
VMA22 NOS1 SCAP MAP7D3 CHIC1 EEF2K IL2RB RPLP2 CORO7 NFRKB CLEC4A SKIC2 TERF2IP MYOZ1 USP48 SORL1 ZBTB7C SAMD10 IFT122 PWWP2A CYP17A1 LOC100132004 DYRK1B PDZRN3 CD200
SRSF2 SPHK1 FAHD2A MRPS30 LY9 OR4C46 BMI1 MED20 LOC728147 LPAR2 CDCA2 POLD1 TATDN2 BMAL2 CYP4F30P FAM20A HLA-DRA SRBD1 APCDD1 FCRL2 RPL10A CBX7 RNF17 ARSG PABPC4
RFC2 FIS1 PTPN13 SLC25A10 CCDC136 GPR55 TMEM98 AHR SSBP4 CES1 NKAIN1 BTC ST6GALNAC6 ZNF639 CTBP1 ELAC2 THYN1 CFB ZNF263 TUBGCP3 DNAJC4 PTBP2 PLXNA1 PNPLA7 ZNF395
PHTF2 ZC3H6 SFXN3 MRPS35 TSR2 MRPL12 LAMA3 ANGEL1 EDC4 NFAT5 ABCD4 AR SYT17 MFNG PMVK GFAP RPS12 IKZF1 ADA2 MPHOSPH6 DYNC2I1 FN1 UBE2D2 UBE2N PGRMC1
MFHAS1 GATA2 PPP5C ZBTB32 CLEC3B DGKD WIPI2 NFATC3 HS3ST4 KIF1C MLLT10 KIF3B PLXNB2 ZMYND8 LRRC8B SCN3B RGS1 EHMT1 CCDC88A GLI3 FBXO3 MRPL46 PBLD APEX1 IRX3
RCE1 SEMA4D RPL5 PIAS2 BTF3 ELK3 HSPB2 PITPNM1 DGCR6L SHQ1 ATM SNRPB PYROXD1 RPL7A KIF3A PERP SMARCC2 CR2 UBE2G2 SMC1B QARS SERF2 ARRDC1 SERPINC1 THOC1
MDGA2 PDIA5 YLPM1 NDUFC1 ALG3 ZKSCAN1 CP ATP5MC2 DMXL1 RCL1 LIPT1 CD74 IFRD2 ZSCAN22 ZNF521 NMD3 TANC2 TRIP6 SOX4 RPL3L NSUN2 E4F1 WWP1 PALM MEF2C
ANAPC13 MUC15 CDK6 SIM2 NLRP1 ADCK5 USP44 NARS1 MADD BRD3 RAD1 BANF1 RRP9 POLE2 ASCC3 ZNF672 LYRM2 HLA-C HYPK CXCL13 CLDN7 INTS6 LSM7 POU2F1 RANBP1
CD79B RCN1 ZHX3 NID1 RPL35A CLCN7 NT5M POLG SDC4 DDX19B ACSS1 H2AZ1 DMD ZAP70 MYBPC2 PLS1 FAM3A EXOC7 DHCR7 GDA RNF19A CHST8 FRMD6 HNRNPA1 ZDHHC8
TLCD3A F2RL1 ELP1 TBX2 RARRES2 SOX9 ACTN1 MNX1 TNRC6B STARD13 PSD3 GFI1 DYNLL1 PLCD1 CCDC18 NGDN YEATS4 ITGA7 CCT6A RAMP2 TACC3 SULT2A1 SELP PRM1 FCHSD2
SDC1 LMNA AKT3 GRIK1 NDUFA10 NAGLU PPIC SMS A2M BCL11A DAAM2 PTCRA ITGA5 TLK2 ACE DNMT1 GRM7 MATN2
